LJP007 HA1E 24H-HG-14-10-04-3.33
Homo sapiens, Enrichr library LINCS L1000 Chem Pert

Set type: genes differentially expressed after treatment with a drug or compound
Resource: https://clue.io/

Up-regulated or higher (52):
MSMO1, ICAM1, OXTR, LAMA3, FDPS, FLNA, PEG10, TFAP2A, SHC1, GPNMB, RARRES2, NSDHL, NR1H2, FLRT3, MAFB, FASN, CD55, IRS2, CALD1, GPM6B, LIMCH1, LMCD1, HEY1, MXRA5, KRT8,
PXMP2, MSRB2, CSRP2, COL11A1, HTATIP2, TM7SF2, NEBL, MAL, COBL, LGALS3, TUBB2B, SQLE, PAN2, DDX17, PHGDH, GBP2, HMGCS1, GAS1, CYP51A1, ABHD4, FADS1, ID4, SCNN1A, DHCR7, NFKBIA,
SULF1, NTS

Down-regulated or lower (45):
- SLC16A3 (solute carrier family 16 member 3)
- IGFBP4 (insulin like growth factor binding protein 4)
- FGFR3 (fibroblast growth factor receptor 3)
- PNP (purine nucleoside phosphorylase)
- TSPAN13 (tetraspanin 13)
- TGFBR2 (transforming growth factor beta receptor 2)
- CFH (complement factor H)
- EFHD2 (EF-hand domain family member D2)
- MUC5B (mucin 5B, oligomeric mucus/gel-forming)
- BNIP3 (BCL2 interacting protein 3)
- BIN1 (bridging integrator 1)
- FAM3C (FAM3 metabolism regulating signaling molecule C)
- KLF4 (KLF transcription factor 4)
- PRKCH (protein kinase C eta)
- FOSL1 (FOS like 1, AP-1 transcription factor subunit)
- MICAL2 (microtubule associated monooxygenase, calponin and LIM domain containing 2)
- TSPAN4 (tetraspanin 4)
- CKAP4 (cytoskeleton associated protein 4)
- PLAT (plasminogen activator, tissue type)
- SRGN (serglycin)
- TMED9 (transmembrane p24 trafficking protein 9)
- CYTL1 (cytokine like 1)
- MAGED1 (MAGE family member D1)
- NPM3 (nucleophosmin/nucleoplasmin 3)
- PHLDA2 (pleckstrin homology like domain family A member 2)
- SEMA3C (semaphorin 3C)
- CXCL1 (C-X-C motif chemokine ligand 1)
- LRPAP1 (LDL receptor related protein associated protein 1)
- NDP (norrin cystine knot growth factor NDP)
- GOLM1 (golgi membrane protein 1)
- AP2B1 (adaptor related protein complex 2 subunit beta 1)
- P4HA2 (prolyl 4-hydroxylase subunit alpha 2)
- BASP1 (brain abundant membrane attached signal protein 1)
- GLRX (glutaredoxin)
- CYCS (cytochrome c, somatic)
- MMP12 (matrix metallopeptidase 12)
- S100A8 (S100 calcium binding protein A8)
- CXCL8 (C-X-C motif chemokine ligand 8)
- LTBP2 (latent transforming growth factor beta binding protein 2)
- F2RL1 (F2R like trypsin receptor 1)
- MAP4K4 (mitogen-activated protein kinase kinase kinase kinase 4)
- SLC35F2 (solute carrier family 35 member F2)
- NT5E (5'-nucleotidase ecto)
- CCNA2 (cyclin A2)
- ESR1 (estrogen receptor 1)
